Organism: Homo sapiens
Source: CM4AI KOLF21J CRISPRi Gene Perturbation Atlas, Harmonizome

Up-regulated genes (262):
A1CF, DNAH9, KLHL10, WNT8B, UTS2R, PASD1, ISM2, SH3GLB1, APOBEC4, EGR3, ADAMTSL2, PCDHB4, CLEC18C, SPAG8, DHX32, OR10A2, RFPL1, TRPV3, NCR3, MICOS10, SLC17A3, LILRB3, FAM25G, RGS9BP, USP50,
TMEM214, TMPRSS7, NOD2, CERKL, SRSF12, CLEC12A, PRH2, SIM2, APOBEC3G, WDFY4, PAK5, GNAT2, PKHD1L1, FAIM2, TRAF3IP3, PLA2G12B, PDE1B, SPINK14, PTX3, FAM25A, MBOAT4, MYH15, FAM131C, GTF2H4, GABRA4,
TSKS, NPPC, TNR, OR6J1, DEFB134, IQCH, MEFV, CIROZ, ACKR3, EPHA3, ARHGAP15, GJA3, ANXA1, ZNF99, SPAG6, SLC17A8, ADH4, SLC7A9, LANCL3, DQX1, FPR3, PTPN20, HES7, MAN1A2, FGF23,
ISCA2, CHIC2, IZUMO4, IQSEC1, C3orf22, NCF1, LY6G5C, AGBL1, SH3TC2, IHO1, ADGRE3, SMIM36, PCDHAC1, TIMP4, TRMT2B, CYP2C18, SCNN1D, SAXO5, LTF, TRPM2, TFPI, PRR22, CD274, OSTN, LTBP2,
SMYD2, PNLDC1, ANXA8, MB, MMEL1, GARIN1B, ZNF551, GRP, CLEC20A, FAM216B, TRIM7, OR51B5, LCN9, SLC25A41, FOXN4, PTGDR2, MYO1G, OR10R2, FAM163A, CXorf38, AKNAD1, RNASEL, TMEM200C, PRB4, DOK7,
PGAM4, JAML, DIO1, TMEM217, KMO, OR51I2, GATA2, IL17B, ZNF146, EPPIN, FOLR3, RGS7BP, KLHDC1, CD19, ZNF662, DEFB124, FOXS1, ELAPOR1, CCDC83, SVOP, DDX5, CLRN1, CATIP, KRTAP4-12, LRRC56,
FLNB, DNASE1L2, LIMS3, RAB38, HSPB7, SFTPD, NOTUM, MT1G, OR52H1, NUTM2G, HSD11B1, SELL, PSORS1C2, SLC7A1, FBXO7, ELFN2, APOL6, LGALS14, EXOSC3, SRPRB, BEST3, RASSF10, SGCA, LTB, SP140,
USP6NL, C11orf91, MISP, ADAM8, GCKR, FUT3, SIGLEC15, INHBC, GNG8, ACKR1, PRPH2, YIPF7, PRDM1, OPA3, FAM228A, CRB1, PRRT1B, OR6B1, KLRF1, TMEM272, SLC6A4, ISLR, MYL3, OPTC, ZACN,
PIK3C2G, LURAP1L, SLC4A2, CNTD1, IL2RG, GBP3, MR1, SULT2B1, PLPP4, GADL1, SLC22A14, PPP1R14C, DEDD, CHRNA6, PCDHB10, HAS3, ADAM29, ABCG8, SLC28A1, NLRP10, ENKUR, MARCHF2, CFAP276, DND1, TP53INP2,
BIRC7, KLRK1, TUNAR, EPX, MS4A15, ADGRA1, SLC6A20, PCDH8, KLF1, SLCO1B3, C17orf113, DDX49, FGF16, DRD2, GJD2, LOX, PDE7B, MAPK8IP2, CLDN34, CCDC9B, LRIT1, SERPINB8, CPHXL2, ZIC4, BRINP2,
FNTA, LMX1B, EIF4E1B, PMPCA, DHRS4, TRIM31, IL40, ANGPTL5, OR2L2, NOXO1, GSTA1, WDR64

Silenced gene: AKIP1
